Organism: Homo sapiens
Source: Harmonizome dataset CM4AI KOLF21J CRISPRi Gene Perturbation Atlas
Set type: gene perturbation
Association: gene-gene perturbation associations by differential expression of gene A following perturbation of gene B
Measurement: gene expression by RNA-seq

Increased expression (298):
CFAP52, PCDHA4, IAPP, DCLK3, TLR2, GJA4, LINGO3, SLC25A41, CTRB1, RAB36, TXLNB, SLC52A1, PPP1R3C, ANGPTL4, INHBA, ABCC2, FAM24B, MASP1, CASP10, CNDP1, TLDC2, TMEM270, ZNF233, TM6SF1, P2RX7,
DDX43, IRF2-DT, CSPG4, SCARA5, BMP1, TMEM198, NWD1, LOX, TOX2, LHCGR, GLB1L, RBM12, TPBGL, DNAI2, COL19A1, C7orf78, P2RY6, IZUMO1, ISM2, GPR75, LAPTM5, HMGCLL1, EQTN, SLC5A7, CDH5,
USP50, SYCP3, ARHGAP30, LRG1, ASPA, TNFSF13, MYCT1, PECAM1, ARHGEF15, TNFAIP3, BRINP2, SAV1, TMEM191C, HES4, C11orf52, USP26, COLEC10, IZUMO3, SLC35G5, IGFL3, PPBP, PGAM2, ADRB2, DCAF4L1, ATXN7L2,
HGD, TM4SF1, PTGER1, LOC107986837, DEPP1, SMIM41, VSIR, H1-6, ADPRHL1, MYH7, TRPC7, GOLGA6L10, HTRA4, FMO1, PDF, TBC1D3L, RSPH4A, TMPRSS7, TENT5C, CRACDL, SPMAP1, FAM240C, MAP3K4-AS1, IFT70A, CIMAP1D,
ZNF593OS, RAMACL, CTXND1, H4C14, OR52P1, CATSPERZ, GARIN1A, DIPK1C, CCDC187, ACSL1, ASB9, MYH13, NHLRC1, IL6, SETDB2, ZNF575, ATP12A, CATSPER4, IDO2, FCER2, CUL9, OLAH, GAS6, CYP2F1, TMIE,
MIA, MIP, ACTL6B, SPATA22, GPR37L1, OR51M1, ATP4B, MLANA, ASIC4, LGSN, ARMC12, PGA3, PP2D1, SASH3, PGLYRP2, ESR1, KLHL31, SHISA7, IFI16, SMIM24, MAP3K19, KLF9, KLF2, ERICH6B, SLC32A1,
WFDC1, GOLGA6A, CALHM3, PLET1, C11orf16, MRAP, GRK1, OR56A4, TSNAXIP1, C9orf57, ANKRD33, TMIGD2, BOLL, HSF5, CHRFAM7A, NGB, PCDHGB5, NPPA, GAL3ST2, CCDC152, SEMG1, CAGE1, C2CD4D, CSDC2, TRIM7,
RIBC1, INSL6, RASA4, HLA-G, SERPINB8, OPTC, BHMT, ADRA2A, ZNF837, ZNF835, FAT2, BCL2L15, DAPL1, LMOD3, ALOXE3, TEKT2, ZNF843, CTXN2, FGR, ART1, TPPP3, B4GALNT2, VWF, SUPT5H, OTOP2,
MB, LAIR1, PRDM1, LPA, CHRDL2, CDCP2, SDSL, ADRA1B, YY2, RGPD5, TMPRSS15, C8orf74, DCST2, AMIGO3, TGM5, SAXO2, GYS2, CHD5, RNASE1, EBI3, TMEM184A, DIO3, IL2RB, CCNO, DMRTC1,
GH2, F9, HIGD1C, AMER2, CYP4Z1, WFDC10A, PLGLB2, KCNIP3, TRPM2, SLC28A1, ACKR3, TMED2, SLC25A23, XAB2, KIFC2, SLC25A40, E2F7, ANKRD17, CDK5RAP1, ZFP62, IPPK, PLP1, CAMSAP1, PPP1R42, RFX4,
TLCD2, NPSR1, SNX19, ZNF519, SLC4A9, SCN7A, DHX34, FKBP1A, TAF11, HELLS, ZNF347, TMTC3, WBP2, MED31, SUCLA2, TNFSF11, SERPINB4, CITED1, ANO3, NEK8, CDH4, BEX2, ASXL2, SFT2D2, DCAF11,
ATAD3B, GFM1, BRD3OS, C1S, LZTS1, SLC23A2, ZNG1B, SCAF11, PPIP5K1, CAPN10, ZNF585A, SLC35F6, TEX10, IFTAP, GPC4, SPDYE10, TSPAN31, MTMR4, SBF1, CENPH, HELB, SEPTIN7, AK1

Decreased expression (131):
- MAT1A (methionine adenosyltransferase 1A)
- SPDYE12 (speedy/RINGO cell cycle regulator family member E12)
- ANKRD7 (ankyrin repeat domain 7)
- NALCN (sodium leak channel, non-selective)
- SDR42E1 (short chain dehydrogenase/reductase family 42E, member 1)
- ERAS (ES cell expressed Ras)
- PSD4 (pleckstrin and Sec7 domain containing 4)
- APOBEC3G (apolipoprotein B mRNA editing enzyme catalytic subunit 3G)
- DUSP9 (dual specificity phosphatase 9)
- GPX2 (glutathione peroxidase 2)
- TUBGCP6 (tubulin gamma complex component 6)
- TSHR (thyroid stimulating hormone receptor)
- ACP3 (acid phosphatase 3)
- ARSL (arylsulfatase L)
- PWWP3A (PWWP domain containing 3A, DNA repair factor)
- EOLA1 (endothelium and lymphocyte associated ASCH domain 1)
- C3orf49 (chromosome 3 open reading frame 49)
- TMEM221 (transmembrane protein 221)
- FAM167B (family with sequence similarity 167 member B)
- C11orf87 (chromosome 11 open reading frame 87)
- LIPT2 (lipoyl(octanoyl) transferase 2)
- CA3 (carbonic anhydrase 3)
- DEPTOR (DEP domain containing MTOR interacting protein)
- STAG3 (STAG3 cohesin complex component)
- PRSS35 (serine protease 35)
- C16orf86 (chromosome 16 open reading frame 86)
- TMEM82 (transmembrane protein 82)
- ACTR8 (actin related protein 8)
- ENPP6 (ectonucleotide pyrophosphatase/phosphodiesterase 6)
- ITIH4 (inter-alpha-trypsin inhibitor heavy chain 4)
- PRDM6 (PR/SET domain 6)
- CFAP90 (cilia and flagella associated protein 90)
- RTBDN (retbindin)
- VGF (VGF nerve growth factor inducible)
- HPD (4-hydroxyphenylpyruvate dioxygenase)
- PLA2G2A (phospholipase A2 group IIA)
- GPR146 (G protein-coupled receptor 146)
- NAT1 (N-acetyltransferase 1)
- SBK2 (SH3 domain binding kinase family member 2)
- CCDC159 (coiled-coil domain containing 159)
- SLC17A7 (solute carrier family 17 member 7)
- OR4D1 (olfactory receptor family 4 subfamily D member 1)
- NOX3 (NADPH oxidase 3)
- RIPPLY2 (ripply transcriptional repressor 2)
- DNAH12 (dynein axonemal heavy chain 12)
- CLIC5 (CLIC family member 5)
- RMP64 (ribonuclease MRP subunit p64)
- SLC4A4 (solute carrier family 4 member 4)
- DGKG (diacylglycerol kinase gamma)
- ITPRIPL2 (ITPRIP like 2)
- CALHM6 (calcium homeostasis modulator family member 6)
- PAMR1 (peptidase domain containing associated with muscle regeneration 1)
- CCDC138 (coiled-coil domain containing 138)
- FHIP1B (FHF complex subunit HOOK interacting protein 1B)
- OPA3 (outer mitochondrial membrane lipid metabolism regulator OPA3)
- STARD3NL (STARD3 N-terminal like)
- DNMBP (dynamin binding protein)
- MEX3B (mex-3 RNA binding family member B)
- ZNF747 (zinc finger protein 747)
- HLA-E (major histocompatibility complex, class I, E)
- MOXD1 (monooxygenase DBH like 1)
- ZC3H11A (zinc finger CCCH-type containing 11A)
- RCSD1 (RCSD domain containing 1)
- CCDC77 (coiled-coil domain containing 77)
- RAD1 (RAD1 checkpoint DNA exonuclease)
- ECI1 (enoyl-CoA delta isomerase 1)
- ANKRD50 (ankyrin repeat domain 50)
- KCNK6 (potassium two pore domain channel subfamily K member 6)
- RBL2 (RB transcriptional corepressor like 2)
- INPPL1 (inositol polyphosphate phosphatase like 1)
- SNAPC2 (small nuclear RNA activating complex polypeptide 2)
- VPS45 (vacuolar protein sorting 45 homolog)
- CACUL1 (CDK2 associated cullin domain 1)
- POFUT2 (protein O-fucosyltransferase 2)
- FN3K (fructosamine 3 kinase)
- MT2A (metallothionein 2A)
- BACC1 (BPTF associated chromatin complex component 1)
- RAB37 (RAB37, member RAS oncogene family)
- VSNL1 (visinin like 1)
- ZFTRAF1 (zinc finger TRAF-type and ring finger containing 1)
- RPL36AL (ribosomal protein L36a like)
- CMBL (carboxymethylenebutenolidase homolog)
- TTC21A (tetratricopeptide repeat domain 21A)
- MAPKAPK3 (MAPK activated protein kinase 3)
- DHX58 (DExH-box helicase 58)
- OGDHL (oxoglutarate dehydrogenase L)
- TCEANC (transcription elongation factor A N-terminal and central domain containing)
- MIMS2 (mitochondrial inner membrane structural 2)
- FGFRL1 (fibroblast growth factor receptor like 1)
- CAMLG (calcium modulating ligand)
- DZIP1L (DAZ interacting zinc finger protein 1 like)
- ACAD8 (acyl-CoA dehydrogenase family member 8)
- RINL (Ras and Rab interactor like)
- CUL2 (cullin 2)
- LEPROT (leptin receptor overlapping transcript)
- KLRG1 (killer cell lectin like receptor G1)
- TRIM28 (tripartite motif containing 28)
- C1orf52 (chromosome 1 open reading frame 52)
- MICU2 (mitochondrial calcium uptake 2)
- PPCS (phosphopantothenoylcysteine synthetase)
- SLC25A14 (solute carrier family 25 member 14)
- ZNF280B (zinc finger protein 280B)
- NAAA (N-acylethanolamine acid amidase)
- ASB13 (ankyrin repeat and SOCS box containing 13)
- LEMD1 (LEM domain containing 1)
- PNMT (phenylethanolamine N-methyltransferase)
- BEST4 (bestrophin 4)
- SMC3 (structural maintenance of chromosomes 3)
- SOX5 (SRY-box transcription factor 5)
- NTAN1 (N-terminal asparagine amidase)
- ARSG (arylsulfatase G)
- GRIA1 (glutamate ionotropic receptor AMPA type subunit 1)
- CACNA1A (calcium voltage-gated channel subunit alpha1 A)
- ACTR3B (actin related protein 3B)
- VPS26C (VPS26 endosomal protein sorting factor C)
- GEMIN4 (gem nuclear organelle associated protein 4)
- SELENON (selenoprotein N)
- CCNE1 (cyclin E1)
- CLIP3 (CAP-Gly domain containing linker protein 3)
- VAMP3 (vesicle associated membrane protein 3)
- MAP2K5 (mitogen-activated protein kinase kinase 5)
- GTF2A1 (general transcription factor IIA subunit 1)
- C1orf210 (chromosome 1 open reading frame 210)
- ARHGEF17 (Rho guanine nucleotide exchange factor 17)
- PPP1R9A (protein phosphatase 1 regulatory subunit 9A)
- CTNNAL1 (catenin alpha like 1)
- POLR1F (RNA polymerase I subunit F)
- CELF2 (CUGBP Elav-like family member 2)
- RABGAP1 (RAB GTPase activating protein 1)
- SLC7A2 (solute carrier family 7 member 2)
- COLGALT2 (collagen beta(1-O)galactosyltransferase 2)

Gene set: PRAME
preferentially expressed antigen in melanoma. This gene encodes an antigen that is preferentially expressed in human melanomas and that is recognized by cytolytic T lymphocytes. It is not expressed in normal tissues, except testis. The encoded protein acts as a repressor of retinoic acid receptor, and likely confers a growth advantage to cancer cells via this function. Alternative splicing results in multiple transcript variants. [provided by RefSeq, Apr 2014] (NCBI Entrez Gene Database, 23532)
